# Oscillating circadian tissues lncrnas mouse, PMC5449593 (Table1)

Organism: Mus musculus
Source: Enrichr library Table Mining of CRISPR Studies
Set type: hits from tables of published CRISPR screens

Genes (10):
- Bmal1 (basic helix-loop-helix ARNT like 1)
- Dll1 (delta like canonical Notch ligand 1)
- Eci2 (enoyl-Coenzyme A delta isomerase 2)
- Gab1 (growth factor receptor bound protein 2-associated protein 1)
- Klf13 (Kruppel-like transcription factor 13)
- Sfpq (splicing factor proline/glutamine rich (polypyrimidine tract binding protein associated))
- Steap1 (six transmembrane epithelial antigen of the prostate 1)
- Vps13d (vacuolar protein sorting 13D)
- Wee1 (WEE 1 homolog 1 (S. pombe))
- Zbtb20 (zinc finger and BTB domain containing 20)

Study: PMC5449593
